Silenced gene: KHDC4
Species: Homo sapiens
Database: CM4AI KOLF21J CRISPRi Gene Perturbation Atlas, Harmonizome

Up-regulated genes (196):
TECTB RND3 CLOCK APBB2 PROM1 TMEM107 CD69 ADAD2 NHERF4 MAG FGF21 TSHB CABP4 HSPA6 C1QTNF9B PHYHIPL TNFRSF9 TM4SF1 PKDREJ RPS20 TTF1 LDHAL6B FUT5 PTK6 GCLM
USPL1 RSPH10B KANTR CEACAM20 ICAM2 CCNB3 OTOP3 ALDH3B1 CHCHD10 APOBEC1 TNS2 PECAM1 GATAD1 EDAR OR2J3 MRLN RIPK3 C9orf50 MISP HBEGF PDYN TBX3 WFDC1 QSER1 NLRP6
S100A1 RP1 IFNK RNF157 MAGEB10 GSTA2 CDSN ACSL1 EZHIP UNC93A PTH IL12B EXOC1L GOLGA6D MINAR1 SCGB3A1 EDN2 ANXA10 IL9R NLGN1 KLHL30 PCDHGA4 UTS2B GP2 AKNAD1
GAS2L2 TRPV2 R3HDML PHF24 APOBEC4 OR7D2 COL15A1 GBP4 IL12RB1 FAM181B DUXA THEMIS MT4 SMC5 HELT DMBX1 OR1B1 DYNAP KCNK3 NKX2-5 ITGAM CDYL SPMIP1 GRP H2BW2
HMX3 PCDHB11 TMEM132C FAM228A SAMD8 OXGR1 TSPYL6 ZNF98 AMER2 ZMYND10 SSTR1 AIPL1 TMEM121 SLC39A13 GARIN6 SLC10A6 HMGCLL1 AQP1 ZC3H11B ANXA2R GOLGA8J HSPA1L SMIM32 NNMT CIMIP6
FGD2 NRXN3 FNDC7 CD300LG WASHC2A MYO16 HBA2 IDI1 CPLX3 ODAPH CYP4A22 ZNF726 TOPAZ1 PBOV1 FAT4 SBSN GATAD2A CDK5R2 ACADVL ETV6 PAAF1 PRKCQ HNRNPH3 FFAR4 CRTAM
NPIPA8 F7 MAN2C1 GPR33 COX7B2 ERVW-1 NEUROD1 GLUD2 TRIM15 RABL6 BTNL3 ZNF280A ZFP57 LTB4R2 IFNE SLCO1C1 LDOC1 HLX KRT80 ZMYM4 NPFF ARHGAP20 RAB43 RBBP8 CATSPER3
PRF1 AXDND1 CREB3L3 TFPI RABGAP1 MKRN3 XKR3 GALNT5 SLC36A2 SEC23A LGALS9 FOXR1 KRTAP5-2 MAGEA2 CCR6 SKOR1 RNF222 REG1A ULBP3 TRPM8 TXLNB
